Gene list: CPC017 HT29 6H-fccp-10.0
Species: Homo sapiens
Database: Enrichr library LINCS L1000 Chem Pert
Set type: genes differentially expressed after treatment with a drug or compound
Resource: https://clue.io/

Up-regulated or higher (124):
- ADCY2 (adenylate cyclase 2)
- ADH5 (alcohol dehydrogenase 5 (class III), chi polypeptide)
- ADRA2A (adrenoceptor alpha 2A)
- AK2 (adenylate kinase 2)
- AKAP13 (A-kinase anchoring protein 13)
- AKR1B1 (aldo-keto reductase family 1 member B)
- ALDH7A1 (aldehyde dehydrogenase 7 family member A1)
- ALG12 (ALG12 alpha-1,6-mannosyltransferase)
- AMDHD2 (amidohydrolase domain containing 2)
- ANP32A (acidic nuclear phosphoprotein 32 family member A)
- APEH (acylaminoacyl-peptide hydrolase)
- APOE (apolipoprotein E)
- ARHGAP28 (Rho GTPase activating protein 28)
- ARHGEF3 (Rho guanine nucleotide exchange factor 3)
- ARID5A (AT-rich interaction domain 5A)
- ASRGL1 (asparaginase and isoaspartyl peptidase 1)
- ATP11A (ATPase phospholipid transporting 11A)
- ATP2B1 (ATPase plasma membrane Ca2+ transporting 1)
- ATXN10 (ataxin 10)
- B4GALT6 (beta-1,4-galactosyltransferase 6)
- BAHCC1 (BAH domain and coiled-coil containing 1)
- BCR (BCR activator of RhoGEF and GTPase)
- BOP1 (BOP1 ribosomal biogenesis factor)
- BTBD2 (BTB domain containing 2)
- C2CD2 (C2 calcium dependent domain containing 2)
- C2CD5 (C2 calcium dependent domain containing 5)
- C5 (complement C5)
- CA14 (carbonic anhydrase 14)
- CACNG4 (calcium voltage-gated channel auxiliary subunit gamma 4)
- CARMIL1 (capping protein regulator and myosin 1 linker 1)
- CASP5 (caspase 5)
- CBLL1 (Cbl proto-oncogene like 1)
- CBX6 (chromobox 6)
- CCL25 (C-C motif chemokine ligand 25)
- CDH3 (cadherin 3)
- CDHR1 (cadherin related family member 1)
- CDX1 (caudal type homeobox 1)
- CENPN (centromere protein N)
- CENPS (centromere protein S)
- CEP72 (centrosomal protein 72)
- CEP76 (centrosomal protein 76)
- CEP83 (centrosomal protein 83)
- CEP97 (centrosomal protein 97)
- COL8A2 (collagen type VIII alpha 2 chain)
- CPA4 (carboxypeptidase A4)
- CPD (carboxypeptidase D)
- CPED1 (cadherin like and PC-esterase domain containing 1)
- CPS1 (carbamoyl-phosphate synthase 1)
- CRCP (CGRP receptor component)
- CREB1 (cAMP responsive element binding protein 1)
- DARS1 (aspartyl-tRNA synthetase 1)
- DAZAP2 (DAZ associated protein 2)
- DBH (dopamine beta-hydroxylase)
- DCAF10 (DDB1 and CUL4 associated factor 10)
- DDIT4 (DNA damage inducible transcript 4)
- DENR (density regulated re-initiation and release factor)
- DNAH3 (dynein axonemal heavy chain 3)
- DNAH9 (dynein axonemal heavy chain 9)
- DOCK6 (dedicator of cytokinesis 6)
- DRD2 (dopamine receptor D2)
- DTL (denticleless E3 ubiquitin protein ligase adapter)
- DUSP3 (dual specificity phosphatase 3)
- DUSP5 (dual specificity phosphatase 5)
- DYNC2LI1 (dynein cytoplasmic 2 light intermediate chain 1)
- EI24 (EI24 autophagy associated transmembrane protein)
- EIF1AX (eukaryotic translation initiation factor 1A X-linked)
- EIF2B3 (eukaryotic translation initiation factor 2B subunit gamma)
- EIF6 (eukaryotic translation initiation factor 6)
- ELAVL1 (ELAV like RNA binding protein 1)
- ENTREP3 (endosomal transmembrane epsin interactor 3)
- EPOR (erythropoietin receptor)
- ERLIN1 (ER lipid raft associated 1)
- FADS1 (fatty acid desaturase 1)
- FAM149B1 (family with sequence similarity 149 member B1)
- FAM184A (family with sequence similarity 184 member A)
- FBXL12 (F-box and leucine rich repeat protein 12)
- FDFT1 (farnesyl-diphosphate farnesyltransferase 1)
- FERMT2 (FERM domain containing kindlin 2)
- FOXRED2 (FAD dependent oxidoreductase domain containing 2)
- FZD1 (frizzled class receptor 1)
- FZD7 (frizzled class receptor 7)
- GOSR2 (golgi SNAP receptor complex member 2)
- GPD2 (glycerol-3-phosphate dehydrogenase 2)
- GPR22 (G protein-coupled receptor 22)
- GRID2 (glutamate ionotropic receptor delta type subunit 2)
- GRIK1 (glutamate ionotropic receptor kainate type subunit 1)
- GYS1 (glycogen synthase 1)
- HEMK1 (HemK methyltransferase 1, mitochondrial release factors N(5)-glutamine)
- HEY1 (hes related family bHLH transcription factor with YRPW motif 1)
- HLF (HLF transcription factor, PAR bZIP family member)
- HNF4G (hepatocyte nuclear factor 4 gamma)
- HSD17B11 (hydroxysteroid 17-beta dehydrogenase 11)
- IFNA2 (interferon alpha 2)
- JPT2 (Jupiter microtubule associated homolog 2)
- JUN (Jun proto-oncogene, AP-1 transcription factor subunit)
- MAIP1 (matrix AAA peptidase interacting protein 1)
- MNAT1 (MNAT1 component of CDK activating kinase)
- MPIG6B (megakaryocyte and platelet inhibitory receptor G6b)
- MVB12B (multivesicular body subunit 12B)
- NOP14-AS1 (NOP14 antisense RNA 1)
- NOS3 (nitric oxide synthase 3)
- OR2B2 (olfactory receptor family 2 subfamily B member 2)
- PAX4 (paired box 4)
- PHKB (phosphorylase kinase regulatory subunit beta)
- PKP3 (plakophilin 3)
- PLCE1 (phospholipase C epsilon 1)
- POLE2 (DNA polymerase epsilon 2, accessory subunit)
- PPIL2 (peptidylprolyl isomerase like 2)
- PRKAG2 (protein kinase AMP-activated non-catalytic subunit gamma 2)
- RAC2 (Rac family small GTPase 2)
- RBM15B (RNA binding motif protein 15B)
- RRP8 (ribosomal RNA processing 8)
- SH3BP5 (SH3 domain binding protein 5)
- SLC27A3 (solute carrier family 27 member 3)
- SNCA (synuclein alpha)
- SORBS3 (sorbin and SH3 domain containing 3)
- STX1A (syntaxin 1A)
- STXBP2 (syntaxin binding protein 2)
- SYNGR3 (synaptogyrin 3)
- TCERG1 (transcription elongation regulator 1)
- TRIM13 (tripartite motif containing 13)
- TSPAN3 (tetraspanin 3)
- UBQLN2 (ubiquilin 2)
- VWA7 (von Willebrand factor A domain containing 7)

Down-regulated or lower (47):
- FHL2 (four and a half LIM domains 2)
- AHNAK (AHNAK nucleoprotein)
- EGFR (epidermal growth factor receptor)
- TGFBR2 (transforming growth factor beta receptor 2)
- CPOX (coproporphyrinogen oxidase)
- WSB2 (WD repeat and SOCS box containing 2)
- ADAP1 (ArfGAP with dual PH domains 1)
- CRK (CRK proto-oncogene, adaptor protein)
- RPL39L (ribosomal protein L39 like)
- CYP1A1 (cytochrome P450 family 1 subfamily A member 1)
- HADHA (hydroxyacyl-CoA dehydrogenase trifunctional multienzyme complex subunit alpha)
- CDKL3 (cyclin dependent kinase like 3)
- PKLR (pyruvate kinase L/R)
- DAG1 (dystroglycan 1)
- EED (embryonic ectoderm development)
- WNT7A (Wnt family member 7A)
- RREB1 (ras responsive element binding protein 1)
- PRMT8 (protein arginine methyltransferase 8)
- MACF1 (microtubule actin crosslinking factor 1)
- DNAJB1 (DnaJ heat shock protein family (Hsp40) member B1)
- CLIC3 (CLIC family member 3)
- AURKA (aurora kinase A)
- NR4A2 (nuclear receptor subfamily 4 group A member 2)
- GGCX (gamma-glutamyl carboxylase)
- DLG1 (discs large MAGUK scaffold protein 1)
- CPNE6 (copine 6)
- SOX11 (SRY-box transcription factor 11)
- YRDC (yrdC N6-threonylcarbamoyltransferase domain containing)
- GP2 (glycoprotein 2)
- ALDH1B1 (aldehyde dehydrogenase 1 family member B1)
- LHX1 (LIM homeobox 1)
- COPB2 (coat protein complex I subunit beta 2)
- CYP2A7P1 (cytochrome P450 family 2 subfamily A member 7 pseudogene 1)
- TARBP1 (tRNA guanosine 2 -O-methyltransferase TARBP1)
- EDNRA (endothelin receptor type A)
- CD68 (CD68 molecule)
- OLFML2B (olfactomedin like 2B)
- GRIP2 (glutamate receptor interacting protein 2)
- RPA1 (replication protein A1)
- ADRA1A (adrenoceptor alpha 1A)
- KBTBD11 (kelch repeat and BTB domain containing 11)
- CTDP1 (CTD phosphatase 1)
- ITIH4 (inter-alpha-trypsin inhibitor heavy chain 4)
- NRIP3 (nuclear receptor interacting protein 3)
- ADGRE3 (adhesion G protein-coupled receptor E3)
- GNAS (GNAS complex locus)
- ZNF10 (zinc finger protein 10)
